# LJP005 BT20 3H-XMD16-144-1.11

Organism: Homo sapiens
Source: Enrichr library LINCS L1000 Chem Pert
Set type: genes differentially expressed after treatment with a drug or compound
Resource: https://clue.io/

Up-regulated or higher (18):
- BAD (BCL2 associated agonist of cell death)
- C1S (complement C1s)
- CARMIL1 (capping protein regulator and myosin 1 linker 1)
- CD36 (CD36 molecule (CD36 blood group))
- CD99 (CD99 molecule (Xg blood group))
- CEBPA (CCAAT enhancer binding protein alpha)
- CITED2 (Cbp/p300 interacting transactivator with ED-rich tail 2)
- FZD7 (frizzled class receptor 7)
- GLO1 (glyoxalase I)
- HMG20B (high mobility group 20B)
- HSPA1A (heat shock protein family A (Hsp70) member 1A)
- IDH2 (isocitrate dehydrogenase (NADP(+)) 2)
- KLF4 (KLF transcription factor 4)
- ME2 (malic enzyme 2)
- PCSK5 (proprotein convertase subtilisin/kexin type 5)
- PPP1R3C (protein phosphatase 1 regulatory subunit 3C)
- SPINK1 (serine peptidase inhibitor Kazal type 1)
- TST (thiosulfate sulfurtransferase)

Down-regulated or lower (18):
- CA12 (carbonic anhydrase 12)
- CCL19 (C-C motif chemokine ligand 19)
- CD48 (CD48 molecule)
- EPAS1 (endothelial PAS domain protein 1)
- ETS2 (ETS proto-oncogene 2, transcription factor)
- FOSL1 (FOS like 1, AP-1 transcription factor subunit)
- FSCN1 (fascin actin-bundling protein 1)
- GATA3 (GATA binding protein 3)
- GBP1 (guanylate binding protein 1)
- GCLM (glutamate-cysteine ligase modifier subunit)
- HMOX1 (heme oxygenase 1)
- ID1 (inhibitor of DNA binding 1)
- KRT17 (keratin 17)
- NT5DC2 (5'-nucleotidase domain containing 2)
- PPP1R16B (protein phosphatase 1 regulatory subunit 16B)
- SAMSN1 (SAM domain, SH3 domain and nuclear localization signals 1)
- TNS3 (tensin 3)
- VCAN (versican)
